Organism: Mus musculus
Source: Enrichr library Ligand Perturbations from GEO
Set type: genes differentially expressed after treatment with a ligand
Resource: http://www.ncbi.nlm.nih.gov/geo/

Up-regulated or higher (247):
Adrb2, A430005L14Rik, Vapa, Lrrc58, Pdia2, Hspa5, Zg16, Pnliprp1, Nr4a1, Cldn3, Gp2, Morf4l2, Reg1, Gm13777, Ngfr, Eif4a1, Ptpn1, Fxyd4, Fpgs, Ramp3, Cdc42ep1, Htra1, Rnase1, Ctr9, Tmcc3,
Prrx2, Palld, Timp3, Reg2, Try5, Rps3, Ier3, Nfil3, Gas6, Ackr3, Adamts1, Pdxk, Tuba1c, Anp32b, Myc, Cotl1, Klf2, Dio3, Cpb1, Rplp1, Dynll1, Egr1, Sycn, Igf1, Ddx5,
Adam8, Twist2, Cel, Ftl1, Rpl26, Nop58, Atf3, Prelid3b, Hnrnpab, Hyal2, Bhlhe40, Fos, Angptl4, Rhou, Rasd1, Timm10, Hspd1, Arc, Vps37b, Dennd2a, Krt8, Amy1, Dusp1, Lzts2, Pnlip,
N4bp3, Cela3b, Klk1b3, Egfl7, Btg2, Rab5if, Hbegf, Rpl35, Tlnrd1, Krt86, Cela2a, Ctss, P2ry14, Padi1, Nab2, Plet1, Il4ra, Srm, Klk1b5, Dusp6, Id1, Col6a4, Klf10, Nhp2, Amy2a5,
Aqp8, Tiparp, Resf1, Krt85, Dio2, Zfp469, Prss2, Atp5mk, Pgf, Bcl6, Phlda1, Hrh1, Spon2, Gpx1, Clps, Cebpb, Lgals3, Rps4x, Mknk2, Lyz1, Ccdc86, Rybp, Prss3, Ube2s, Raly,
Sertad1, Cox17, Socs3, Ppp1r15a, Arl4c, Ighm, Tnfrsf12a, Rps11, Rps7, Ccn2, Mad2l1, Dusp2, Nfe2l1, Ccn1, Nrtn, Junb, Eif1, Srgn, Eva1a, Snx5, Lyz2, D630039A03Rik, Crispld2, Rpl41, Rpl30,
Gadd45a, Jund, Sfpq, Nfkbia, Hey1, Wfdc2, Jdp2, Cela1, Nip7, Ctrl, Rps14, Ppan, Srf, Klf4, Ctps1, Rhoc, Wnt4, Socs1, Dnajb1, Rpl19, Plpp3, Adm, Nop56, Ctrb1, Errfi1,
Cpa2, Cpa1, Ubc, Isyna1, H2ax, Ctsd, Atp1a1, Fbln2, Ppp2r2d, Tbc1d10b, Pdk4, Plk2, F3, Ckb, 2310022B05Rik, Mt2, Tmem119, Aldh1a2, Bag5, Lars2, Sgk1, Nrip1, Rasl2-9, Spp1, Rheb,
Ier2, Psmd3, Hspa8, Cited4, Krt83, Nop2, Rpl34, Ubb, D430019H16Rik, Dmbt1, Inhbb, Jun, Midn, Vegfa, Phc2, Egr4, Creld2, Prss3b, Ran, Serpini2, Hsph1, Pim3, Gadd45g, Actg1, Bcat1,
Hsp90aa1, Aqp5, Egr2, Slc39a4, Slc25a5, Ctrc, Itgb3, Chsy1, Axin2, Gdf15, Rps16, Fbl, Adh1, Mrpl20, Litaf, Pcbp1, Zfpm1, Akr1c14, Plekhg3, Ets2, Mat2a, Ezr

Down-regulated or lower (353):
Mid1ip1, Akap12, Rpl22, Fermt2, Tgm2, Ndufb11, Rplp2, Txnip, Rps5, C1s1, 0610009L18Rik, Snrnp70, Islr, CCL21C, Phpt1, Myh11, Pcp4, Fau, Prm2, Fgl2, Vkorc1, Eef1a1, Rbm24, Lum, Gm6548,
H2az2, Rdm1, Iftap, Selenof, Btg1, H2-Q5, Rps29, Sparcl1, Rgs2, Igfbp6, Dcn, Hoxa10, Maged1, Crybg3, Anapc13, Acaa1a, Eef1d, Hddc2, Cnppd1, H2-Q4, Rps8, Gsn, Myl6, Dbp, Hoxa11,
Plekhs1, Atp5mc3, Galnt15, Ywhah, Gas5, Eva1b, Ndufa13, mt-Nd4l, Laptm4a, Nedd4, Eif3c, Fhl1, Pcmtd1, Cpe, Cdc37, H2-Q7, Oxct1, Hyi, Eci2, Tmem140, Wbp1, Eif3m, Pbxip1, Mmrn2, Prelp,
Por, Rpl18a, Arhgef25, Calm2, Rpl4, Pomp, Ccdc80, Gm6607, Rpl7a, Oat, Gabarapl1, Fibin, Zbtb4, Inmt, Timp2, Thra, Tomm7, Malat1, Rin2, Rpl38, Cox4i1, C1ra, Cfd, Flna, Rps26,
Rcn3, Cct5, Casp2, Clca1, Eif3l, Pigc, Rsrp1, Slc6a6, Nbdy, Wdr1, Sun2, Cnn1, Galnt16, Grcc10, Kcnj8, Acbd4, Rpl6, Rp9, Serinc1, Tuba1a, Tpm2, MARC2, Ppp1cb, Acta2, Rspo1,
Nisch, Csrp2, Clmp, Sqstm1, Arhgef17, Rpl27, Rpl24, Gng11, Acot1, Myl9, Pmp22, Gstp1, Hba-a2, Erdr1x, Serping1, Rpl23a, Mgp, Cldn5, Luc7l3, Nono, Rps19, Ctdsp1, Lrrc17, Nelfb, Actc1,
Meis2, Zbtb12, Pls3, Igf2r, Cd81, Mical1, Rps15a, Rpl7, Mrpl23, Cavin1, Nbl1, Vim, Rabac1, Nenf, Itgb5, Haus1, Eif3h, Ifitm3, Sem1, Gas1, S100a6, Rps9, Rab7b, Selenbp1, Rpl37a,
H2-Q2, Zfp637, Cd63, Snhg20, Dazap2, Tnp1, Use1, Ndufb10, Kctd15, H2-T10, Selenom, Ndufa5, Pgcka1, Itm2b, Trim47, Echdc2, Thy1, Pamr1, Gpi1, Smim48, Dynlt1b, Clasrp, H2-D1, Dexi, Penk,
Lmod1, Fkbp9, Sugp1, Cox14, Gstm3, Sgce, Dusp8, Zfp503, Ppic, Fxyd6, Npdc1, Cxcl12, Ifngr1, Glud1, Sox4, Tmem109, Rpl5, Hmgn2, Sorbs1, Slc25a11, Rps21, Chchd10, Prxl2a, Pagr1a, Ehmt2,
Cd248, Cdkn1c, Sirt3, Xist, H3f3b, Hbb-bt, Nfic, Selenbp2, Anapc5, Rps28, Tcf4, Gstm1, Vps28, Aqp1, Ndrg2, Snhg18, Tgfbi, Gmpr, H2-T23, Cavin2, Tmsb4x, Mylk, Rpl36, Cd83, H2az1,
Hba-a1, Rpl36a, Atp5f1c, Rpl17, Rps27a, Ssrp1, Lims2, H2-K1, Cbr3, Aldh6a1, Pdzrn3, Pdlim4, Osbpl5, Plekho1, Nr2f2, Spry1, Ldhc, Fam193b, Pdlim3, Ldhb, Marcks, Moxd1, Ccdc181, AU020206, Rpl3,
Csrp1, Efemp1, Tmem43, Dusp26, Pgrmc1, Cfh, Hdac5, Bok, Pttg1, Eef2, Npm1, Pi4ka, Hint1, Naca, Rpl13a, Fabp4, Iigp1, Rps6, Tpm1, AY036118, Matn2, Plin3, Igtp, H1f2, Rps10,
Prnp, Scpep1, Haus4, Tpt1, Scd1, Fance, Ccdc85b, Rgma, Ctdsp2, Acot13, Slc25a4, Rps3a1, Eif3f, Rpl10, Sesn1, Apcdd1, Rpl28, Mmp14, Rpl39, Rpl18, Mgrn1, Uba52, Cox6c, Fzd1, Acaa2,
Tagln, Pigt, Ppp3ca, Numa1, Col16a1, Ctsl, Morf4l1, Cst3, Rarres2, Sfrp2, 2410022M11Rik, Lpar6, Prm1, Chaserr, Hexb, Antkmt, Adgra2, Ptgr3, Igfbp7, Mmp11, Srebf1, Cirbp, Abhd4, Ybx1, Nkd1,
Ltbp4, Trio, Prdx2

Set: estradiol_mouse_uterus_GSE24525_ligand:139
Study: GSE24525
